Organism: Mus musculus
Source: Enrichr library HDSigDB Mouse 2021
Set type: gene signatures collected for Huntington's disease research
Resource: https://www.hdinhd.org/

Genes (350):
Tmem45a, Bmp6, C5ar1, Nmb, Cd93, Avp, Adgrl4, Trim21, Rnf148, Dpep2, Cd86, Cd74, Gltpd2, Gprc5c, Tamalin, Olfml2a, Insyn2a, Hoxd11, Tle3, Scgn, Dusp1, Cxcl9, Sfrp4, Spaca3, Nr4a3,
Mest, Kdr, Pou3f4, Tjp2, Atp8b3, Neat1, A4galt, Klf6, Sim1, Cybb, Bmyc, Parp14, Dapl1, Casp1, Rdh10, Abcg2, Gdf15, Pkn3, Robo4, Casp4, Cbln4, Sp140, Itgal, Runx1, Sinhcaf,
Ces5a, Gpx8, Fign, Tacr3, Mecom, Egr2, Dao, Slc4a11, Fam107a, Plpp4, Esam, Ogn, Fli1, Cnn2, Vegfa, Tagln2, Pls1, Srl, Emcn, Cd163, Snx31, Il16, Tie1, Itga6, Scin,
C1qtnf1, Itih2, Zc3h12a, C1ql4, Col6a2, Gpr65, Rnf213, Ccrl2, Slc22a13, Cd34, Cd69, Csrnp1, Phox2a, Junb, F5, Osm, Ctsz, Ifitm1, Mfsd2a, Zfp36, Tmem255b, Prph, B3gnt8, Herpud1, Arhgap45,
Calca, Lpar6, Vstm2b, Ccl28, Myct1, Fosl2, Msn, Cnga3, Tgfb1, Pfpl, Ifi30, Rhbdf2, Pou3f2, Cped1, Mybphl, Fxyd5, Slc38a5, Gimap3, Cd68, Foxf1, Itga1, Rell1, Itih5, Eme2, Uts2r,
Jag1, Sdf2l1, Nid1, Angpt2, Ifi44l, Pfkfb2, Aplnr, Slc35f6, Pcsk1, Ttc36, Gpr183, Themis2, Rcsd1, Cytip, Clec9a, Srgn, Slc38a11, Slco2a1, Hes1, A2m, Parp9, Hgf, Arfgef3, Cemip, Il3ra,
Rtbdn, Ddx60, Ccl5, Tpd52l2, Ybx3, Ifih1, Pecam1, Ecm2, Spink8, Cavin2, Hspb1, Id3, Medag, Skap1, Lgals3, Itpr3, B2m, Myo1b, Gzma, Ebf3, Carmn, Klf2, Ahnak, Cfi, Nr4a1,
Slit3, Fbln5, Elf4, Acp5, Tnfsf13b, Irf1, Fmod, Gpnmb, Epsti1, Fgl2, Il1r1, Htr2a, Myo5c, Ddr2, Lcp1, Ppp1r13l, Arhgap25, St6gal1, Icam2, Aqp1, Arhgap15, Cd33, Uba7, Npff, Nedd9,
Pcdhga12, Dtx3l, Odaph, Gbp5, Gbp2b, Fam124b, Id1, Tmem278, Nes, Clec7a, Hoxb2, Gnrh1, Gbp7, Cp, Pck1, Slc13a4, Stard5, Wwtr1, Apold1, Kcne4, Prdm1, Tgfbi, Ednra, Gem, Cd44,
Tnfrsf1a, Hhex, Lamc3, Ifitm2, S100a10, Dsp, Cd48, Nfe2l3, Mymk, Ctsc, Caprin2, Liph, Pnpla6, Slc43a3, Spp1, Dusp5, Ttn, Emp1, Galnt15, Col1a2, Bcl6b, Rab20, Gng11, Ch25h, Acsl5,
Mlip, Marco, Arrdc4, Lgals9, Slc16a6, Rhobtb1, Ecscr, Cd109, Cacna1f, Fosb, Slc39a8, Mchr1, Olfm4, Patl2, Manf, Sp100, Plcg2, Prom1, Insc, Stk10, Afap1l1, Rgs1, Foxc1, Gadd45b, Plxnd1,
C4b, Pabpc4l, Galr3, Ceacam2, Cited1, Heg1, Plbd1, Sfrp2, Catsper3, Guca1a, Ptprg, Tmem106a, Tlr2, Chrdl1, B4galt1, Osmr, Prok2, Ms4a7, Tnni2, Ifi27l2b, Cadps2, Matn3, Nkg7, Ifi44, Slc15a3,
Lhb, Osbpl3, Igf2, Rgs6, Slc19a3, Jcad, Gpr4, Adra1b, Nkx6-1, Ccdc89, Cmtm7, Casp7, Lum, Abhd15, Cldn5, Flt1, Gfap, Irak3, Ccl2, Odam, Klf16, Mlkl, Erg, Adprh, Dnase1l3,
Ms4a4a, Emx2os, Aspn, Myh15, Niban1, Ptprc, Lyn, Slco2b1, Il1b, Dram1, Nid2, Ctsh, Bst2, Steap3, Fap, Klf4, Cd247, Mfng, Ciita, Cxcr4, Pla2g4a, Slc7a2, Clic1, Spon2, Cyyr1

Gene list: Markers Of Supraoptic Nucleus In Hypothalamus PMID22996553
Study: PMID:22996553
